CPC006 LOVO 6H-BRD-K94325918-10.0
Homo sapiens, Enrichr library LINCS L1000 Chem Pert

Set type: genes differentially expressed after treatment with a drug or compound
Resource: https://clue.io/

Up-regulated or higher (127):
AATF, ABCA1, ABCD3, ACO2, ACSBG1, ACTL7B, ACTL8, ADAMTS13, ADH5, AGK, AKAP8L, AKR1B1, AMACR, ANKRD12, AP2S1, APEH, APOE, AQP1, ARHGAP33, ARHGAP35, ARHGEF3, ARPC4, ASMT, ATAD2, ATP2C1,
ATP6V1E1, B3GALT1, BLOC1S1, BNC2, C11ORF48, C5, CABP5, CANT1, CARMIL1, CAT, CCL18, CCL25, CCR9, CD53, CD55, CD81, CDH3, CDHR1, CEP135, CEP97, CGGBP1, CHN2, CHRNB1, CIB2, CLDN7,
CLN3, CNTN1, CSNK1G1, CTF1, DEPDC1, DNTTIP2, DPF2, DPM2, EDEM3, EIF3D, EN1, EP300, EPB41L2, EPHA7, EPS8, ERAP1, ERGIC3, ERLIN1, FBXL12, FOXJ2, GAS2, GLP2R, GOLGA2, GULP1, GYS1,
HCG4B, HEBP1, HEMK1, HESX1, HLF, HLTF, HNRNPAB, HSD17B11, HUS1, IL17RC, ILF3, INTS3, INVS, ITGB3, JPT2, JUN, KRT5, LSM6, LYRM1, MNAT1, MVB12B, NOS3, NPBWR2, NR2F6, NSG1,
PCLAF, PHKB, PMP22, PNLIPRP2, POLD4, PRKAG2, PTK2B, RARB, RBM15B, RNF34, SH3BP5, SMYD3, SPATA6, SQOR, ST3GAL6, STX1A, SYNGR3, TCERG1, TMEM97, TRAPPC3, TRIM13, UBQLN2, YJU2, ZNF783, ZNF821,
ZNHIT2, ZNHIT6

Down-regulated or lower (40):
- TEX41 (testis expressed 41)
- COL4A3 (collagen type IV alpha 3 chain)
- MAPKAPK2 (MAPK activated protein kinase 2)
- RAB11FIP2 (RAB11 family interacting protein 2)
- SRCAP (Snf2 related CREBBP activator protein)
- HTR3A (5-hydroxytryptamine receptor 3A)
- COPS8 (COP9 signalosome subunit 8)
- TRIM23 (tripartite motif containing 23)
- PIN1P1 (peptidylprolyl cis/trans isomerase, NIMA-interacting 1 pseudogene 1)
- PDE4DIP (phosphodiesterase 4D interacting protein)
- RASGRF1 (Ras protein specific guanine nucleotide releasing factor 1)
- EPB41L1 (erythrocyte membrane protein band 4.1 like 1)
- CAPN3 (calpain 3)
- BRCA2 (BRCA2 DNA repair associated)
- NCR3 (natural cytotoxicity triggering receptor 3)
- GNL3L (G protein nucleolar 3 like)
- ZNRF4 (zinc and ring finger 4)
- NBR1 (NBR1 autophagy cargo receptor)
- ADA (adenosine deaminase)
- PIGF (phosphatidylinositol glycan anchor biosynthesis class F)
- SLC27A3 (solute carrier family 27 member 3)
- MTMR7 (myotubularin related protein 7)
- MAP2K2 (mitogen-activated protein kinase kinase 2)
- HTR2C (5-hydroxytryptamine receptor 2C)
- NOL3 (nucleolar protein 3)
- SHTN1 (shootin 1)
- CEP170 (centrosomal protein 170)
- DUT (deoxyuridine triphosphatase)
- CMA1 (chymase 1)
- RECK (reversion inducing cysteine rich protein with kazal motifs)
- IL16 (interleukin 16)
- MEIS3P1 (Meis homeobox 3 pseudogene 1)
- COPS7B (COP9 signalosome subunit 7B)
- EYA2 (EYA transcriptional coactivator and phosphatase 2)
- COL1A2 (collagen type I alpha 2 chain)
- FGA (fibrinogen alpha chain)
- LDAH (lipid droplet associated hydrolase)
- COPZ1 (coat protein complex I subunit zeta 1)
- HFE (homeostatic iron regulator)
- ADCY9 (adenylate cyclase 9)
